salbutamol-2344
Homo sapiens, Harmonizome dataset CMAP Signatures of Differentially Expressed Genes for Small Molecules

Set type: small molecule perturbation
Association: gene-small molecule associations by differential expression of gene following small molecule perturbation
Measurement: gene expression by microarray

Increased expression (99):
TREM1, PDLIM5, MVK, AKAP8L, LPAR6, GNG7, BBS4, F11R, MYCN, TLE3, CENPI, TNFAIP6, PECAM1, DOCK4, IL1RN, MX2, HLA-DPA1, PPP1R16B, NRP1, ST3GAL6, CCDC57, SAT1, KYNU, IDS, KRT85,
BEND5, IL10RA, SLC67A1-AS, TNFSF13, NF2, OGFR, KATNIP, AXL, C14orf93, SDC2, FTH1, LINC00652, RBP4, ARL4C, DNAJB12, ECM1, INPP5K, PGAP3, EEIG1, TRAF3IP3, CELA2A, TOM1, IGFBP4, ESR1, YPEL5,
ETAA1, CNR2, FN1, EHBP1L1, CREM, IRF7, MXD3, LTB, CYP7B1, CD86, CD24, BAIAP2, KRT8P12, CD38, TGM5, ZSWIM8, TK2, ANXA1, SEL1L3, FTH1P5, MARK4, FGGY, ZER1, LINC00597, LILRB1,
MYL12A, DCAF15, PEX6, C1orf105, TMEM242, PBXIP1, OLR1, GOSR2, CACNB4, RNF19B, ACVR1, ESPL1, DYRK1A, MINDY1, CDKN1A, CDC25C, PLSCR1, COL6A1, PRMT2, SEMA4G, MICALL2, BAZ1B, SIPA1L1, SIPA1L3

Decreased expression (98):
UTP20, PCOLCE2, RAB3IL1, PFKM, SLC39A14, FBXL15, PLXNA1, KLK5, SOX12, NOL6, CHMP1A, ASPSCR1, ZNF668, NR1D2, PGM3, PYCR1, ZNHIT2, PELP1, CHRNA5, TSSC4, ACAD10, RRP9, AGPAT3, UNC93B1, TET3,
CILK1, DSPP, SLC12A9, UPK3A, TMEM212, FKBPL, TFAP4, SMR3A, WDR46, ZNF324, CEP131, HIRA, CENPB, CHAC1, YJU2, RAB5B, MLST8, ZNF197, RNF126P1, SNRPN, NAA80, TM7SF3, ODF2, ZDHHC14, ZMAT5,
TAF4B, ERN2, RAD54L2, METTL2B, MPZ, HYAL3, DDN, SKIC2, SLC27A5, WT1-AS, CSNK1G3, CHMP7, RCAN3, ABHD11, SYNJ2BP, FAM86B1, MYBBP1A, SPRY1, PDPR, FKBP14, FXN, TTC4, SREBF1, MINDY3, KLF1,
MATK, ACTR3B, DRAM1, RPS17P5, BPI, FCHO1, CARM1, HYAL2, MPDU1, RPS6KA4, ST3GAL1, BIK, ATP6V0E2, NAT10, GAR1, JMJD4, SLC29A2, IFT56, ATAD3A, TGFBRAP1, LOC729164, QTRT1, GRINA
